Organism: Homo sapiens
Source: Enrichr library LINCS L1000 Chem Pert
Set type: genes differentially expressed after treatment with a drug or compound
Resource: https://clue.io/

Up-regulated or higher (50):
- ACVR1 (activin A receptor type 1)
- ADAM10 (ADAM metallopeptidase domain 10)
- ADRA1A (adrenoceptor alpha 1A)
- ANKMY1 (ankyrin repeat and MYND domain containing 1)
- APEH (acylaminoacyl-peptide hydrolase)
- APOA1 (apolipoprotein A1)
- AQP4 (aquaporin 4)
- ASCL1 (achaete-scute family bHLH transcription factor 1)
- ATG12 (autophagy related 12)
- ATN1 (atrophin 1)
- BTBD3 (BTB domain containing 3)
- BTD (biotinidase)
- C19orf53 (chromosome 19 open reading frame 53)
- CCDC81 (coiled-coil domain containing 81)
- CD320 (CD320 molecule)
- CD40 (CD40 molecule)
- COPZ2 (coat protein complex I subunit zeta 2)
- CST6 (cystatin E/M)
- CTRB2 (chymotrypsinogen B2)
- CUL9 (cullin 9)
- CYP2J2 (cytochrome P450 family 2 subfamily J member 2)
- DCK (deoxycytidine kinase)
- DEPDC1 (DEP domain containing 1)
- DPY19L2P2 (DPY19L2 pseudogene 2)
- ELK1 (ETS transcription factor ELK1)
- EPB41L1 (erythrocyte membrane protein band 4.1 like 1)
- EPS8 (EGFR pathway substrate 8, signaling adaptor)
- FBXO24 (F-box protein 24)
- GADD45B (growth arrest and DNA damage inducible beta)
- GHR (growth hormone receptor)
- GJB3 (gap junction protein beta 3)
- GNL3L (G protein nucleolar 3 like)
- GPATCH8 (G-patch domain containing 8)
- GRN (granulin precursor)
- GUCY1B1 (guanylate cyclase 1 soluble subunit beta 1)
- GUCY1B2 (guanylate cyclase 1 soluble subunit beta 2 (pseudogene))
- HDLBP (high density lipoprotein binding protein)
- IL16 (interleukin 16)
- ITGA6 (integrin subunit alpha 6)
- KCNJ12 (potassium inwardly rectifying channel subfamily J member 12)
- KLHL25 (kelch like family member 25)
- NPBWR2 (neuropeptides B and W receptor 2)
- PARP2 (poly(ADP-ribose) polymerase 2)
- PMP22 (peripheral myelin protein 22)
- PPP2R5D (protein phosphatase 2 regulatory subunit B'delta)
- RNH1 (ribonuclease/angiogenin inhibitor 1)
- ST3GAL6 (ST3 beta-galactoside alpha-2,3-sialyltransferase 6)
- STIMATE (STIM activating enhancer)
- TLR5 (toll like receptor 5)
- WASHC3 (WASH complex subunit 3)

Down-regulated or lower (16):
FFAR2, ENOPH1, HTR5A, AKR1A1, PCBD1, AKIRIN2-AS1, PODNL1, RFPL2, P4HA2, NFKBIE, AKT3, CTRL, SH3BP5, PTK2B, ATP2B2, SPINK2

Gene set: CPC007 HA1E 24H-ncgc00183691-01-10.0
